Organism: Homo sapiens
Source: Harmonizome dataset LINCS L1000 CMAP Chemical Perturbation Consensus Signatures
Set type: small molecule perturbation
Association: gene-small molecule associations by differential expression of gene following small molecule perturbation
Measurement: gene expression by L1000 assay

Increased expression (1):
- DFFB (DNA fragmentation factor subunit beta)

Decreased expression (3):
STUB1, ETV1, KLHDC2

Gene set: BRD-A92334183
